Gene set: Proteasome Protein Composition PMID16615899
Species: Homo sapiens
Database: Enrichr library HDSigDB Human 2021
Study: PMID:16615899
Set type: gene signatures collected for Huntington's disease research
Resource: https://www.hdinhd.org/

Genes (57):
- AKR1C2 (aldo-keto reductase family 1 member C2)
- STARD10 (StAR related lipid transfer domain containing 10)
- NME2P1 (NME2 pseudogene 1)
- RGN (regucalcin)
- CYP3A43 (cytochrome P450 family 3 subfamily A member 43)
- PRRC1 (proline rich coiled-coil 1)
- GAK (cyclin G associated kinase)
- CYP2D7 (cytochrome P450 family 2 subfamily D member 7 (gene/pseudogene))
- DPYS (dihydropyrimidinase)
- PRPS1L1 (phosphoribosyl pyrophosphate synthetase 1 like 1)
- CYP3A5 (cytochrome P450 family 3 subfamily A member 5)
- PSMA6 (proteasome 20S subunit alpha 6)
- CYB5A (cytochrome b5 type A)
- GNB1 (G protein subunit beta 1)
- APOA2 (apolipoprotein A2)
- ALDH9A1 (aldehyde dehydrogenase 9 family member A1)
- NME2 (NME/NM23 nucleoside diphosphate kinase 2)
- COPB2 (coat protein complex I subunit beta 2)
- SULT1A4 (sulfotransferase family 1A member 4)
- RPL3 (ribosomal protein L3)
- CYP2D6 (cytochrome P450 family 2 subfamily D member 6 (gene/pseudogene))
- NME1-NME2 (NME1-NME2 readthrough)
- SULT1D1P (sulfotransferase family 1D member 1, pseudogene)
- ABHD14B (abhydrolase domain containing 14B)
- PSMB1 (proteasome 20S subunit beta 1)
- AP2A1 (adaptor related protein complex 2 subunit alpha 1)
- AKR1C4 (aldo-keto reductase family 1 member C4)
- DARS1 (aspartyl-tRNA synthetase 1)
- PSMA1 (proteasome 20S subunit alpha 1)
- PSMD7 (proteasome 26S subunit, non-ATPase 7)
- QPRT (quinolinate phosphoribosyltransferase)
- NME1 (NME/NM23 nucleoside diphosphate kinase 1)
- ASS1 (argininosuccinate synthase 1)
- PPIA (peptidylprolyl isomerase A)
- SULT1A1 (sulfotransferase family 1A member 1)
- AKR1C1 (aldo-keto reductase family 1 member C1)
- PSMD14 (proteasome 26S subunit, non-ATPase 14)
- VWA5A (von Willebrand factor A domain containing 5A)
- PSMA5 (proteasome 20S subunit alpha 5)
- TPT1 (tumor protein, translationally-controlled 1)
- SULT1A2 (sulfotransferase family 1A member 2)
- PSMA2 (proteasome 20S subunit alpha 2)
- SOD1 (superoxide dismutase 1)
- SCAMP3 (secretory carrier membrane protein 3)
- ALDOB (aldolase, fructose-bisphosphate B)
- KHK (ketohexokinase)
- PSME2 (proteasome activator subunit 2)
- SULT1A3 (sulfotransferase family 1A member 3)
- AKR1C3 (aldo-keto reductase family 1 member C3)
- GYS2 (glycogen synthase 2)
- GNPNAT1 (glucosamine-phosphate N-acetyltransferase 1)
- STIP1 (stress induced phosphoprotein 1)
- FASN (fatty acid synthase)
- TPT1P8 (TPT1 pseudogene 8)
- EIF4A2 (eukaryotic translation initiation factor 4A2)
- PSMA7 (proteasome 20S subunit alpha 7)
- SEC23B (SEC23 homolog B, COPII component)
